Organism: Homo sapiens
Source: Harmonizome dataset Carcinogenome Chemical Perturbation Carcinogenicity Signatures
Set type: small molecule perturbation
Association: gene-small molecule perturbation associations by differential expression of gene following small molecule perturbation
Measurement: gene expression by L1000 assay

Increased expression (21):
SPAG4, AGR2, CCDC92, WASF3, ST3GAL5, MCOLN1, DENND2D, CASP2, NARS2, COMP, NFATC3, CLNS1A, SESN1, THAP12, HBB, AAMDC, SH3YL1, NUTF2, OSTF1, RSF1, CNPY3

Decreased expression (28):
NUP85 TES BASP1 POLR2I KRT14 GDF15 NRIP1 MRPL58 MRPS7 HEATR1 TBCB SAP30BP BID TIPARP KCTD2 SUMO4 GRB2 ANKRD27 MAP4K4 CDR2L KDM3A JPT1 GMEB2 NAT9 AREL1
CERS1 PCCB LLGL2

Gene set: CRCGN017_MCF10A.TP53.M_24H:J19
4-acetylaminobiphenyl 100.52 um perturbation at 24 h in MCF10A.TP53.M (Carcinogenome)
